Organism: Homo sapiens
Source: Harmonizome dataset CM4AI KOLF21J CRISPRi Gene Perturbation Atlas
Set type: gene perturbation
Association: gene-gene perturbation associations by differential expression of gene A following perturbation of gene B
Measurement: gene expression by RNA-seq

Increased expression (212):
CLPSL1, LRG1, GJB1, ELOA2, VPREB3, PRR4, CWC27, GPR37L1, NKPD1, ADAM8, CAMK2B, PIWIL3, TUBA4B, USP28, EBF2, CD80, EZHIP, SDS, SPMIP7, TRPV3, MEPE, ADAM18, FAM240C, SPX, SLC23A1,
WDR87, TCAF2, CD5, ROBO4, SLC6A19, TMPRSS11F, MAG, TRIM60, CLDN9, TRPV5, RAET1L, RAET1E, CYP2E1, TAS2R3, DNAJC3, DUXB, TRIM74, LILRB5, TPSD1, MYCT1, CLEC19A, ATXN1, TNFSF14, OSGIN1, SLC35G5,
PCDHB1, CD163, SLC23A3, ZNF234, SEZ6, SERPINA11, XAF1, LYZL6, NPPB, BATF, CD48, FAM90A11, PEAK3, CFAP299, SOFU1, LORICRIN, MARCHF6, OR10H3, COXFA4L3, GPR35, TRPC7, H3C3, RHEX, CSNK2A2IP, SPATA31H1,
SPMAP2, TEX53, PRR20G, FAM240A, WASL-DT, NHERF4, LOC124903372, RHCG, OR2T8, TMIGD1, TACR2, PPME1, CCR9, DYNLRB2, SLC9A3, PDE1B, TLR4, SCRT1, SIM2, ARPC2, HAL, CEACAM5, CYP2C9, OR51M1, LY6H,
FAM228A, F5, GATA5, SMCP, PRG4, ANXA10, MGAT5B, RETNLB, OR9A4, TIGD3, IL21R, TBC1D10C, SULT2A1, TRADD, TAF7L, PAGE4, BTNL2, FTH1, ZMYND10, CHRFAM7A, KCNC2, PCDHGB2, KRT3, ACOX2, RGS11,
OR56A3, THTPA, TRIM55, ENTPD8, TYR, C11orf42, UBE2J1, C22orf31, ZNF839, SLC36A2, NPC2, CCDC177, HLA-DQB2, ADAP1, ADIPOR1, C22orf42, COMP, IGIP, ANKRD20A1, HK3, FCRLB, AGAP2, GSTA1, B4GALNT1, BCL2A1,
POTEF, EDDM3B, KRTAP5-2, FGF9, DHRS9, FXYD2, WFDC11, PITX1, ICAM2, MYOZ2, CDCP2, GPAT2, SLC22A7, OC90, NUDT18, CRYGA, BMP2, MYO1A, MYO1G, GSTT2, CHRNB3, ZC4H2, IL33, CIB3, CGA,
PRAP1, CCNO, ASAH2, COL22A1, TMPRSS12, OR10G9, FOXP3, ANGPTL5, MMEL1, VTCN1, NXF3, TRAF3IP3, TMX1, BCL11B, RIOX1, RNF26, PCDHB4, GRSF1, DPP8, TMEM205, TP53I13, TM4SF19, PLPBP, NBDY, SHF,
RAB26, HCFC2, RUSC2, MROH1, SCAMP5, ORAI2, SEC11C, P2RX4, NLRC4, ACTR1A, CHCHD7, CAPN13

Decreased expression (90):
FAM209B, REC114, ZNF821, DUSP2, KLHL32, AKAP6, DUSP13B, TNFRSF19, HAPLN1, LURAP1L, CD96, HEATR3, TTC39A, PROB1, LRRC55, NTRK2, FABP6, ARRDC2, SEMA3G, HEBP1, H2BC4, LOC124903233, CATSPERZ, ATOSA, KY,
AANAT, VN1R1, POM121L2, ENKUR, EMILIN2, HSPA4, SPATA2L, IRF2-DT, IQGAP2, CSTF2T, GOPC, NRG3, ASCL2, RBM27, SERPINI2, TRAPPC3, HSPB8, NHERF1, PCDHGB1, OTOF, ETNPPL, TTI1, DRD2, TMEM209, CDH10,
TCAP, UBC, PCDHAC1, IRAK1BP1, QDPR, TP53I3, JMY, ASCL3, EIF4E1B, NDUFAF5, CACNA2D4, RIBC1, SC5D, DCAF1, ERCC1, STK11, DMPK, TRIL, LYSET, CENPL, CCDC77, SPOPL, IGSF22, PTAFR, LINC02798,
ZCCHC18, GLB1L2, FGF8, SPR, ANGEL2, RNF41, PPP1R21, PHF5A, DDX3X, INKA2, PDCD4, AP3S2, ZNF746, RASEF, CD2AP

Set: RORC
RAR-related orphan receptor C. The protein encoded by this gene is a DNA-binding transcription factor and is a member of the NR1 subfamily of nuclear hormone receptors. The specific functions of this protein are not known; however, studies of a similar gene in mice have shown that this gene may be essential for lymphoid organogenesis and may play an important regulatory role in thymopoiesis. In addition, studies in mice suggest that the protein encoded by this gene may inhibit the expression of Fas ligand and IL2. Two transcript variants encoding different isoforms have been found for this gene. [provided by RefSeq, Jul 2008] (NCBI Entrez Gene Database, 6097)
